bicuculline-2796
Homo sapiens, Harmonizome dataset CMAP Signatures of Differentially Expressed Genes for Small Molecules

Set type: small molecule perturbation
Association: gene-small molecule associations by differential expression of gene following small molecule perturbation
Measurement: gene expression by microarray

Increased expression (98):
CLEC11A LDHC ASIC3 RB1 PLIN2 ROM1 IHH THBD VPS9D1 HOXA6 PMS2P3 TAOK2 MAFB CTSF NDOR1 ARNT ADAM8 DENND2B SVEP1 NFATC3 WDFY3 FCN2 CTSZ CLIP4 DENND5B
ALOX5AP HNMT NAB2 VDR BCL2L10 PLAU ORAI2 DBT TSPAN32 KCNN1 NR4A1 ZNF442 TCN1 CC2D1A RAB3IL1 DPYSL4 CNTLN PTGDS SLC48A1 CBR3 ATP6V0A2 TENT5C MIR622 HEXA-AS1 HMG20B
ZBTB7A CD8A DNAJB12 ZNF750 CASP2 PGGHG CABIN1 TTC38 CAVIN1 NRG2 SLC4A4 CD34 CALML5 PDK4 RHOH FADS2 HPX SIAH1 INO80B HCFC1 SH3BP2 TOP6BL BAHCC1 ARC FHL1
CNTN5 MACF1 INE1 ARVCF MADCAM1 FLJ11292 DLX2 ONECUT2 PARVB XIAP ABCB9 TNFRSF11A EFNB3 PTCH1 TJAP1 CLTC STARD8 DTNB ITGA10 GRK5 PRDX2 PHEX MTCL2

Decreased expression (98):
SENP7, VCPIP1, TRIM66, BAP1, ZNF552, ARID3B, CPNE1, STXBP2, CEBPA, RHOBTB2, SLC29A2, MC1R, DAPP1, CMTR1, OSGEPL1, HERC6, FBXL6, MPP3, LRRC61, NIPSNAP2, IPPK, ATAD5, MED15, SIRT6, MATK,
SCAI, GLS2, BCORL1, CLEC16A, TFAP4, PCOTH, METTL16, BSPRY, RPL10L, DSCAM, TUBA3C, H3C6, IGSF1, ZNF571, CLCN2, ULBP2, H1-3, CRABP1, EFNA3, ZNF282, LRCH3, CCDC121, C1orf105, IL15RA, TCTN1,
CCDC85C, PLA2G3, KPNA5, DYRK3, CCNT1, TMEM209, RPGRIP1L, STARD5, PIM2, FMOD, DFFB, QSOX1, B4GALNT1, DEAF1, PLXNA3, ITGA2, SLC9A1, TRAIP, NT5E, MGC12488, NIPAL2, NBEAL2, DHX35, ZNF365, FGGY,
ZDHHC24, CCNO, GDAP1, PCDHB8, MMP15, ERCC6, FBXW7, SLC12A8, MBIP, SLC38A10, SUN2, MAN2C1, PCDHB13, SNAPC2, ARHGDIG, IRF9, SEMA4D, ZMAT5, KANSL1L, SLC26A6, VPS50, THBS3, ETAA1
